Organism: Homo sapiens
Source: Harmonizome dataset NIBR DRUG-seq U2OS MoA Box Gene Expression Profiles
Set type: drug perturbation
Association: gene-drug perturbation associations by differential expression of gene following drug perturbation
Measurement: gene expression by RNA-seq

Increased expression (1):
ARL14EPL

Decreased expression (1):
- POFUT2 (protein O-fucosyltransferase 2)

Set: CB-37-NM86_1uM
Dose=1uM, (4-Hydroxypiperidin-1-yl)(5-(1-methyl-5-(trifluoromethyl)-1H-pyrazol-3-yl)thiophen-2-yl)methanone, Novel and Selective Monoamine Oxidase B Inhibitors targeting MAOB (Novartis, 23628097)
Link: https://pubchem.ncbi.nlm.nih.gov/compound/23628097
